MAPK11.MAPK12.MAPK14 CPC014 A549 24H:BRD-K07736136-001-01-2:10
Homo sapiens, KEA3, L1000FWD kinase drug targets library

Content: genes that change under drugs that target the kinase (L1000)

Genes (431):
ABAT ABCB6 ABCC3 ABCG1 ABHD2 ABHD4 ACLY ACP3 ADA ADGRL2 ADM AGPAT5 AGTR1 AIDA AKR1C2 AKR1C3 ANK3 ANKRD28 ANXA6 APOD ARHGAP15 ARHGDIB ARID4B ARL14 ASRGL1
ASS1 ATF3 ATG3 ATP6AP2 B3GNT2 BCHE BCL3 BEX1 BEX3 BHLHE40 BIRC2 BIRC3 C1QB C1S CACYBP CADM1 CALM1 CALU CARS1 CASK CASP6 CBR1 CCDC59 CCL18 CCL2
CCN1 CCN2 CCR7 CD36 CD55 CD79A CDH6 CHAC1 CHI3L1 CHST15 CKLF CLDN1 CLK4 CLNS1A CLPTM1 CLU CNOT4 COCH COL1A2 COL6A3 CORO1A CPA3 CPM CPS1 CPT1A
CRABP2 CSRP1 CTBP2 CTSB CTSL CTSZ CXCL13 CXCL8 CYLD DAB2 DAPK3 DCN DCTPP1 DDB2 DDIT3 DDIT4 DENND3 DERA DNAJB1 DNAJB2 DOK5 DSTN DUSP10 DUSP7 EFNA1
EGFR EGR1 EGR2 EIF3L EIF4A3 EIF4EBP1 EIF4G1 EMP1 EMP2 EMX2 ENTPD1 ETNK1 F3 FABP5 FAM107A FBXL12 FDFT1 FHL2 FKBP1A FOSB FOSL1 FOXF2 FSTL1 FTH1 FUCA1
FZD4 GADD45A GADD45B GALNT7 GAS1 GATA3 GATM GBP1 GCA GCLC GEM GINS1 GLO1 GLUD1 GLUD2 GLUL GM2A GNPTAB GORASP2 GPD1L GPR161 GPX3 GRN GSE1 GSN
H1-0 H1-2 H2AC6 H2BC12 H2BC5 HES1 HMGCS2 HMOX1 HNMT HOPX HOXB2 HSD17B6 HSPA1A HSPA6 HSPA8 HSPD1 HSPE1 IDH1 IFRD1 IFRD2 IGFBP6 IGHM IGLL1 IKBKE IL6ST
IMPA1 IMPA2 IRAG2 IRS2 JMJD1C JUN JUND KANK2 KAZN KCNJ15 KCNJ16 KCTD12 KCTD14 KDELR3 KIF18A KIF23 KLF10 KLK6 KRT13 KRT15 KRT16 KRT6A LDOC1 LGALS8 LGMN
LHFPL6 LITAF LMO3 LPGAT1 LRIG1 LTF LUM LYST MAFF MAN2A1 MBIP MCAM MCCC1 MCM6 MED13 MEIS1 MFAP5 MGST3 MKI67 MLEC MLXIP MMP9 MPZL1 MPZL2 MREG
MRPL23 MS4A1 MS4A4A MT1E MT1F MT1G MT1H MT1HL1 MT1X MT2A MTHFD2 MUC16 MYBL1 MYCBP MYO6 NAP1L3 NARF NAT1 NEBL NEDD4L NEDD9 NEFL NEFM NELL2 NFKBIA
NFKBIB NIBAN1 NID1 NID2 NKX2-1 NPY1R NQO1 NR1D2 NR2F2 NR3C1 NR4A3 NRG1 NRIP1 NRN1 NSG1 NUP153 NYNRIN OAT OLFML2A PAN2 PAPSS1 PAWR PCF11 PCK1 PCLAF
PCNA PDGFC PDGFD PDGFRA PDIA6 PDLIM3 PEBP1 PELI2 PENK PER1 PGBD5 PGK1 PHGDH PIP4K2A PLA2G15 PLAU PLBD1 PLK1 PLN PLS3 PLTP PMAIP1 PNP POU2AF1 PPP1R15A
PPP1R3C PPP2R3C PRAF2 PRKACB PRMT1 PRR7 PSD3 PTBP2 PTGIS PXMP2 RAB15 RAB40B RAB6A RAD51C RASGRP1 RASIP1 RBMS1 RCAN1 RCN2 REL RELB REXO2 RFTN1 RGS13 RHOQ
RIMS3 RIN2 RIOK3 RLF RNASE1 RNASET2 RNF128 RNF130 RORA RPA1 RPIA RPS6KA2 RRAS2 RSL1D1 RSRC2 S100A8 S100A9 SAMD4A SAMM50 SCARB1 SCD SCGB2A1 SEL1L3 SELE SEMA3C
SEMA3F SERINC5 SERPINA5 SERPINB9 SFN SH3BGRL3 SIRT1 SKP2 SLC1A3 SLC25A16 SLC2A5 SLC35G2 SLC46A3 SMC4 SNX6 SORBS2 SOX9 SPARC SPCS3 SPINK4 SPON1 SPRY2 SRGN SRPX SRSF11
SSB SST STAT3 STAT6 STC2 STOM SWAP70 TBC1D16 TBX3 TENM1 TEX10 TEX2 TG TIPARP TLE1 TMED2 TMEM176B TMEM87A TMEM97 TNFAIP3 TNFAIP6 TNFRSF11B TNFRSF12A TNFRSF17 TNIK
TNS1 TPM2 TPM4 TPSAB1 TPSB2 TRA2B TRAF3IP3 TRAK2 TRMT13 TSPAN3 TSPAN4 UCP2 UNG VAMP3 VDAC1 VEGFA VLDLR WASHC4 WEE1 WIPI1 WNT5A XIST XYLT1 YTHDC1 YWHAB
ZBTB18 ZBTB43 ZC3H7A ZCCHC24 ZFP36L1 ZNF804A
